# BRD-K55844427_-666_HEPG2_6.0_h_10.0_um

Organism: Homo sapiens
Source: Harmonizome dataset LINCS L1000 CMAP Signatures of Differentially Expressed Genes for Small Molecules
Set type: small molecule perturbation
Association: gene-small molecule associations by differential expression of gene following small molecule perturbation
Measurement: gene expression by L1000 assay

Increased expression (54):
- FADS1 (fatty acid desaturase 1)
- SRGN (serglycin)
- BBOX1 (gamma-butyrobetaine hydroxylase 1)
- FIS1 (fission, mitochondrial 1)
- SCD (stearoyl-CoA desaturase)
- NUCB2 (nucleobindin 2)
- TSC22D1 (TSC22 domain family member 1)
- CXCL8 (C-X-C motif chemokine ligand 8)
- SERPINA1 (serpin family A member 1)
- HMGCS1 (3-hydroxy-3-methylglutaryl-CoA synthase 1)
- CD24 (CD24 molecule)
- MTHFD2 (methylenetetrahydrofolate dehydrogenase (NADP+ dependent) 2, methenyltetrahydrofolate cyclohydrolase)
- CYP51A1 (cytochrome P450 family 51 subfamily A member 1)
- DNAJB9 (DnaJ heat shock protein family (Hsp40) member B9)
- DDIT4 (DNA damage inducible transcript 4)
- THBS2 (thrombospondin 2)
- PLAU (plasminogen activator, urokinase)
- TNFSF10 (TNF superfamily member 10)
- MBNL2 (muscleblind like splicing regulator 2)
- SKAP2 (src kinase associated phosphoprotein 2)
- ICAM1 (intercellular adhesion molecule 1)
- TMEM45A (transmembrane protein 45A)
- IGKV4-1 (immunoglobulin kappa variable 4-1)
- 1060P11.3
- CREB3L2 (cAMP responsive element binding protein 3 like 2)
- BET1 (Bet1 golgi vesicular membrane trafficking protein)
- CHIC2 (cysteine rich hydrophobic domain 2)
- CDK2AP2 (cyclin dependent kinase 2 associated protein 2)
- SARAF (store-operated calcium entry associated regulatory factor)
- SFTPB (surfactant protein B)
- MARCKS (myristoylated alanine rich protein kinase C substrate)
- HERPUD1 (homocysteine inducible ER protein with ubiquitin like domain 1)
- ASNS (asparagine synthetase (glutamine-hydrolyzing))
- MAFB (MAF bZIP transcription factor B)
- CTSC (cathepsin C)
- MSMO1 (methylsterol monooxygenase 1)
- DDIT3 (DNA damage inducible transcript 3)
- HMGCR (3-hydroxy-3-methylglutaryl-CoA reductase)
- EAPP (E2F associated phosphoprotein)
- SERPINI1 (serpin family I member 1)
- NFKBIA (NFKB inhibitor alpha)
- TRIB3 (tribbles pseudokinase 3)
- H2BC8 (H2B clustered histone 8)
- VCAM1 (vascular cell adhesion molecule 1)
- KLF6 (KLF transcription factor 6)
- BHLHE40 (basic helix-loop-helix family member e40)
- TSPYL2 (TSPY like 2)
- FAM13A (family with sequence similarity 13 member A)
- EGR1 (early growth response 1)
- SEC24D (SEC24 homolog D, COPII component)
- LDLR (low density lipoprotein receptor)
- SEC31A (SEC31 homolog A, COPII component)
- MICAL2 (microtubule associated monooxygenase, calponin and LIM domain containing 2)
- TFPI2 (tissue factor pathway inhibitor 2)

Decreased expression (28):
- ANGPT1 (angiopoietin 1)
- NIT1 (nitrilase 1)
- CANT1 (calcium activated nucleotidase 1)
- ITGA6 (integrin subunit alpha 6)
- PLA2G2A (phospholipase A2 group IIA)
- PNISR (PNN interacting serine and arginine rich protein)
- MFAP2 (microfibril associated protein 2)
- LAMA4 (laminin subunit alpha 4)
- HSPB7 (heat shock protein family B (small) member 7)
- MMP12 (matrix metallopeptidase 12)
- SPOCK1 (SPARC (osteonectin), cwcv and kazal like domains proteoglycan 1)
- PACSIN3 (protein kinase C and casein kinase substrate in neurons 3)
- RUNX1 (RUNX family transcription factor 1)
- GABBR2 (gamma-aminobutyric acid type B receptor subunit 2)
- LRRN3 (leucine rich repeat neuronal 3)
- SLC5A6 (solute carrier family 5 member 6)
- TMPRSS2 (transmembrane serine protease 2)
- CALB1 (calbindin 1)
- SPRR3 (small proline rich protein 3)
- LGALS3BP (galectin 3 binding protein)
- CTNND1 (catenin delta 1)
- MYBPC1 (myosin binding protein C1)
- SERPINB5 (serpin family B member 5)
- PLAC8 (placenta associated 8)
- ACTG2 (actin gamma 2, smooth muscle)
- MMP7 (matrix metallopeptidase 7)
- CHST2 (carbohydrate sulfotransferase 2)
- RTN2 (reticulon 2)
